# Genes Up-Regulated In HD Markers In Rat PC12 Cells GSE2602

Organism: Homo sapiens
Source: Enrichr library HDSigDB Human 2021
Set type: gene signatures collected for Huntington's disease research
Resource: https://www.hdinhd.org/

Genes (124):
ACADM, ACE, ACLY, ANXA1, ANXA2, ANXA2P2, ARPC1B, ATF3, BCAT1, BHLHE40, BIN1, BTG2, CA5B, CALR, CASP3, CD151, CDKN1A, CISH, CKB, COL1A1, COL5A1, CRCP, CSRP3, CTSL, CTSV,
DCLK1, DGKA, DUSP1, DUSP6, EAF1, EGR1, EHD4, EMP1, ENO1, ERRFI1, EZR, FAM162A, FKBP11, FKBP1A, FKBP1C, FLNC, FOSL1, FXYD2, GADD45A, GCH1, GDF15, GFAP, GPC6, GRINA, GSTM1,
GSTM3, GSTM5, HBEGF, HMGA1, HSPA1A, HSPA1B, HSPA5, HSPB1, IER3, IFRD1, JUN, JUND, KCNC4, KCNK3, KIAA0930, KLF4, KLF6, KRT18, KRT8, LAMA5, LGALS3, LMNA, MAP1A, MAP2, MDM2,
MSN, MTMR10, MVP, MYADM, MYBPC1, NDRG2, NFKBIA, NINJ1, NRN1, PAM, PEA15, PLAT, PLAUR, PPP1R15A, PRDX6, PRKAR1B, RAB3C, RALA, RASA2, RDH10, RET, RHOB, RIPK3, RPS6KA1, RRAD,
S100A10, S100A4, SCT, SDC1, SDCBP, SH2B3, SLC15A4, SLC41A2, SLC6A6, SLFN12, SLFN12L, SPR, SRD5A1, SSTR5, STMN4, SULT2A1, SYT4, TUBA4A, UCK2, VAT1, VEGFD, VGF, YWHAG, ZNF697

Study: GSE2602
